Gene list: BRD-A19500257_geldanamycin_HCC515_24_h_1.11_um
Species: Homo sapiens
Database: Harmonizome dataset LINCS L1000 CMAP Signatures of Differentially Expressed Genes for Small Molecules
Set type: small molecule perturbation
Association: gene-small molecule associations by differential expression of gene following small molecule perturbation
Measurement: gene expression by L1000 assay

Increased expression (155):
1060P11.3, ABAT, ABHD4, ADAM10, ADM, AFF1, AKAP8L, AKR1B10, ALDH1A1, ANGPT1, ATF7IP, AZGP1, BAG3, BBX, BEX1, BEX4, BPIFA1, C1orf115, CADM1, CASK, CD14, CDK19, CES1, CKS2, CORO1A,
CPD, CPNE3, CREB3L2, CRELD2, CRYAB, CXCL13, DDOST, DKK3, DNAJA1, DNAJB1, DNAJC15, DYNLT3, ELF1, ENPP1, EPHX1, ERBB2, ERGIC3, ERMP1, FAM171A1, FAM53C, FASN, FCGRT, FDFT1, FGG, FN1,
FOLR1, FTH1, FXR1, GABARAPL1, GADD45B, GALNT7, GCLC, GLUD1, GLUL, GPC3, GPM6B, GRB14, GRB7, GSTA1, GUCY1A1, H2AC6, HMOX1, HSP90B1, HSPA1A, HSPA2, HSPA4L, HSPA5, HSPA6, HSPA8, HSPD1,
HSPH1, IDO1, IGHMBP2, IL7R, KDM5B, KLHL24, KRT19, LAMP2, LPIN2, LPL, LTBP3, MAGED2, MAOA, MAOB, MARCHF8, ME1, METRN, MLF2, MME, MSMB, MSMO1, MYCN, MYL9, MYO6, NEU1,
NFYA, NR1H2, NUDT9, ODC1, ORM1, OSER1, P4HA2, PDCD4, PENK, PGGHG, PIK3R3, PLA2G2A, PLEKHB1, PLPP1, PLTP, PPBP, PRKCZ, PRSS23, PRUNE1, PTPRM, QPRT, RABGAP1, RANBP2, RBM39, RBP4,
RCN1, RGCC, RNF44, RPN2, S100P, SAT1, SELENOP, SERPINH1, SLC11A2, SLC39A14, SLPI, SOS1, SPR, SULT1A1, TAGLN, TARP, THBS4, TIMP3, TSC22D1, UBQLN2, UCHL1, UGDH, USP47, VAV3, XBP1,
XIST, YPEL5, ZC3H11A, ZFAND5, ZNF263

Decreased expression (196):
RAP1GAP, HLA-DQB1, CCNF, RFC4, RPS4Y1, SQOR, CDK2, GSTA4, RAD51, BHLHE40, PRSS3, RPS6KA1, KRT1, TMSB15A, SERPINE2, CCL2, KLF10, PCLAF, PNMA2, SAP30, CD9, MCM2, KDM5D, NR2F2, GNG11,
ALDH1A3, ASF1B, HOPX, LIF, GREM1, CTBP2, PRIM1, DUSP6, SEPTIN10, DTL, CD47, ALDH1A2, CKLF, KLF4, PSMC3IP, KCTD12, SERPINA1, COTL1, ADAM19, PCSK1, TIAM1, IER3, MCM6, TLR4, RXYLT1,
ALOX5, MGLL, MPZL2, EMP1, IGFBP5, EIF1AY, CDC6, TYMS, SFN, CALML5, MACF1, CAPN2, MELK, TUBA4A, LIG1, PSPH, NT5E, EEF1A2, MCM3, GINS2, RFC2, YWHAE, PLAT, SOX9, POLE2,
IFI16, TK1, TOPBP1, WNT5A, VIM, ESR1, APOBEC3B, PRKD3, CDC45, TRIB2, TFF3, CLDN3, PAQR4, TPSAB1, CDK14, DPYD, TUBB6, MET, MCM7, ELK3, OSBPL10, EPHA2, TM4SF1, PHLDA1, PXMP2,
LGALS1, UNG, ZCCHC24, PLAU, ID3, CCNE2, DDX3Y, CCNA2, CAST, DUSP7, CDT1, PTPRD, PRKCA, MUC1, CD44, PID1, GNG12, ID2, EREG, DPYSL2, CDKN1A, MYOF, CAPN1, CDC7, S100A6,
PDGFRA, AMIGO2, KIAA0485, FEN1, EXO1, JUN, LMNB1, IGFBP3, CXCL14, IER2, EDNRA, ETV1, MCM10, CD24, VDR, MYBL2, SATB2, DHFR, EFHD2, ARL4C, BRCA1, CARD10, HNMT, TFDP1, SH2B3,
GGCT, MCM5, INPP4B, RRM1, PRDX2, CHAF1A, TGFBI, LGALS3, MYC, PDE4A, FABP5, TLCD3A, WWTR1, OIP5, HELLS, TCFL5, CENPU, INAVA, FXYD5, SPON1, EPHB2, FERMT1, GATA2, USP1, NASP,
CTNNAL1, FOSL1, RAB31, EZH2, SRGN, ADCY1, HGF, MSH2, MCUB, LOC100505650, TNC, CDCA4, DUSP4, AHR, STX1A, MCM4, ID1, PCNA, GPER1, PHLDA2, AKAP12
